BRD-K57457519_-666_MCF7_24.0_h_10.0_um
Homo sapiens, Harmonizome dataset LINCS L1000 CMAP Signatures of Differentially Expressed Genes for Small Molecules

Set type: small molecule perturbation
Association: gene-small molecule associations by differential expression of gene following small molecule perturbation
Measurement: gene expression by L1000 assay

Increased expression (36):
- ALDH1A1 (aldehyde dehydrogenase 1 family member A1)
- ASNS (asparagine synthetase (glutamine-hydrolyzing))
- ATP2B4 (ATPase plasma membrane Ca2+ transporting 4)
- CCNB1IP1 (cyclin B1 interacting protein 1)
- CD44 (CD44 molecule (IN blood group))
- CLU (clusterin)
- CREB3L2 (cAMP responsive element binding protein 3 like 2)
- DDHD2 (DDHD domain containing 2)
- DDIT4 (DNA damage inducible transcript 4)
- DUSP4 (dual specificity phosphatase 4)
- EIF3L (eukaryotic translation initiation factor 3 subunit L)
- FKBP10 (FKBP prolyl isomerase 10)
- FN1 (fibronectin 1)
- GBP2 (guanylate binding protein 2)
- HEBP1 (heme binding protein 1)
- HMOX1 (heme oxygenase 1)
- KLHL21 (kelch like family member 21)
- LTBP3 (latent transforming growth factor beta binding protein 3)
- MXRA7 (matrix remodeling associated 7)
- MYC (MYC proto-oncogene, bHLH transcription factor)
- PDLIM1 (PDZ and LIM domain 1)
- PEG3 (paternally expressed 3)
- PHGDH (phosphoglycerate dehydrogenase)
- PLTP (phospholipid transfer protein)
- RARRES1 (retinoic acid receptor responder 1)
- S100A2 (S100 calcium binding protein A2)
- SAT1 (spermidine/spermine N1-acetyltransferase 1)
- SELE (selectin E)
- SLC7A11 (solute carrier family 7 member 11)
- SORD (sorbitol dehydrogenase)
- SOX9 (SRY-box transcription factor 9)
- SPATS2L (spermatogenesis associated serine rich 2 like)
- SRPX (sushi repeat containing protein X-linked)
- TM4SF1 (transmembrane 4 L six family member 1)
- TSC22D3 (TSC22 domain family member 3)
- VAT1 (vesicle amine transport 1)

Decreased expression (39):
1060P11.3 ATF5 CD40 CD52 CDC20 CXCL14 DHCR24 DNAJA1 EMP2 ERBB2 FOLR1 GINS2 GNAS HDGFL3 HPGD IGHM IGKC IGKV1-5 IGKV4-1 IGLL3P JCHAIN KRT15 MDFIC MEF2C MELK
MYBL1 PON3 RCBTB2 RRM2 SELENOT SERPINB9 SLC25A4 SNRNP25 SPINK5 SUCLA2 TACSTD2 TMPO TUBB4B ZWINT
